# CDK13

Organism: Homo sapiens
Source: Harmonizome dataset CM4AI KOLF21J CRISPRi Gene Perturbation Atlas
Set type: gene perturbation
Association: gene-gene perturbation associations by differential expression of gene A following perturbation of gene B
Measurement: gene expression by RNA-seq

cyclin-dependent kinase 13. The protein encoded by this gene is a member of the cyclin-dependent serine/threonine protein kinase family. Members of this family are well known for their essential roles as master switches in cell cycle control. The exact function of this protein has not yet been determined, but it may play a role in mRNA processing and may be involved in regulation of hematopoiesis. Alternatively spliced transcript variants have been described.[provided by RefSeq, Dec 2009] (NCBI Entrez Gene Database, 8621)

Increased expression (294):
DOK2, TRPC7, STMN2, ERMN, PTPN7, GJA10, MEOX1, FCMR, LOC107986837, FGF18, CCDC92, MAB21L3, PAX3, CCR3, CYP26C1, HABP2, CEACAM21, CELF6, OR52P1, SMIM35, GPR149, MYL4, FAM81B, SIGLECL1, RXFP2,
SDR9C7, TYRP1, DSG3, NCF1, LRRC52, CDKN2B, MAGEA9, CASP1, NDST4, PCDHB8, HYAL4, SLC30A4, DIRAS3, NPIPA8, LBX2, BHMT2, ATOH7, NMUR2, RNASE9, PRSS21, RBP4, CD34, TSSK1B, LGI1, NEUROG3,
UMODL1, PBOV1, GPR22, TAL2, TRIM74, TRIM77, ADGB, TRPV5, DEFB124, GNAT3, OCM2, PRG2, SPMIP3, BCCIP, MOSPD1, PKD2L1, SLC2A5, APOBEC3A, TMEM40, TMEM265, COXFA4L3, GATA1, GATA2, PROP1, ROPN1B,
LY6L, PEAK3, SPATA46, MAB21L4, TCIM, GUCY1A1, LBHD2, H3-5, ELFN2, MCHR1, GATA5, OSTN, MAGEB2, GGT5, PRB4, GJA3, COL20A1, CSRP3, MYO7B, TNFRSF13B, PLEK, UCN, PTGDR2, GHSR, PICALM,
LRRC73, GPR132, SAA1, SBSN, CELA2A, NR0B1, TCF23, OR2AT4, GOLGA6L4, ZNF503, GHRH, PLA2G4D, GLT1D1, SLITRK6, GH2, HOXD3, FGF10, VCAM1, CD53, LRRC74A, LRRC74B, TRPM3, TUBAL3, APOC2, ABCA10,
GOLGA6A, PLA2G4F, APOD, PRF1, LRCOL1, KIF4B, PALMD, AKR1B15, RSAD2, OR56A4, C18orf63, TRIM29, CST1, IRGM, CGB7, PCDHGA4, IL26, WNT2, NXF2, PLA2G5, EVI2A, GOLGA8N, OR52I2, OR14A2, PHOX2A,
CACNG3, ITGAD, APOA5, HMGB4, PSG6, VPREB3, PSMA8, FOXE3, A1CF, VWA3A, ERP27, TEX38, EGR3, NXF2B, LRRC10, PSG11, OR10G3, SLC6A20, SERPINE1, BHLHE41, COL6A6, CRYBA1, MFAP3L, VIM, PDE1B,
CPNE2, CFAP47, LVRN, RAB30, TMSB10, PTOV1, IFIH1, COL4A4, GMDS, CALD1, SPOCK3, ARMH4, ZSCAN31, S100A11, SORBS2, TUBB6, OPRK1, TP53I13, ZNF440, FRMD3, NAV3, C3, C16orf86, C11orf86, SEMA3C,
DNAH11, CORO7, NANOG, CREBBP, GARNL3, MUSK, CSRNP2, MINDY4B, CTDSP1, MAPKAPK3, LAMTOR2, RSPH10B, C6orf58, SPAAR, NCAPD3, TMEM123, RECQL4, M6PR, COX19, RALBP1, DNAJC10, PRUNE2, UNC80, GADD45B, TPRKB,
DVL1, DTNA, RPL21, PBRM1, MAGEL2, NAT1, AFTPH, RPL7, TAGLN, SLC29A2, RPS29, RBMS3, EIF2S2, GPM6A, TVP23A, SNX5, GRID2IP, ANKRD52, HPX, PTP4A2, SYTL2, MYO6, TOP6BL, GPI, IL18,
SPINK8, SLC35D4, C22orf39, HDAC9, SLC13A4, HMGCS1, CDK14, TSNAX, CKMT2, LUC7L, BAD, OTUD6B, RPL23, GABRA4, CFAP65, CARD18, F2R, WEE1, DOK7, PRDM6, TSGA10, ERCC3, PPP1R17, CYP39A1, RBPJ,
AGFG1, ALDH1L2, ISYNA1, OR2A14, GAPDHS, NR1I2, NPAP1, LOC122455342, SLC37A3, CACNA1H, ARHGEF40, FBXO2, FN1, PROM2, RYR3, PSMD11, BTN3A3, UVRAG, CDT1

Decreased expression (180):
SPEF2, TMEM132B, SLC22A13, LPAR5, ZNF541, TMPRSS15, CYSRT1, MEIKIN, CLEC14A, CHRNA1, ZNF98, PAGE4, CCR6, ALX1, TMEM47, PRM1, LEF1, B3GNT3, PRDM7, CLRN1, COXFA4L2, SCUBE3, MRC1, INSYN1, CD68,
F2, LGALS12, CCDC97, SH2D6, TM4SF19, GBX2, TAFA3, RMI2, GSTM5, TMPRSS11A, PRDM12, LGALS4, INSL3, PKD2, HMOX2, THAP9, SHD, IL4I1, FBXO42, ANP32B, WWC3, ID3, NIBAN1, CENPV, PAF1,
LCMT2, SLC35F5, CDK13, H3C1, CTCFL, COBL, EFCAB14, SLC43A1, ACSM3, COPS5, UACA, ST6GALNAC5, LARGE1, HSPG2, SMIM31, GVQW3, PPP1R36, GNG4, STAT5B, GARS1, GSE1, SLC11A2, U2SURP, DNAJC7, GIGYF1,
HIP1, PIEZO2, INCA1, ZDHHC19, NOMO2, METTL26, TMEM223, TCP11L2, ABHD17C, ATXN10, USP45, ZNF543, IL15, AP3B2, COL19A1, TATDN3, CLPSL1, H2AJ, LRRIQ3, DCAKD, POLM, BMP8B, PADI4, FAM184A, SH2D5,
ZNF852, ANKRD54, HMBS, FOXL2NB, INPP5F, BTBD2, NUCKS1, CDK2AP1, FGD1, LRP11, CTSF, BAAT, FSTL4, GALNT12, WFIKKN1, RAD9A, CDH3, CNGA1, ATP13A2, TMEM203, TRPC6, IFITM3, ZNF514, NRK, CADM2,
PRORP, ABCC10, ESS2, B4GALT6, AGAP6, DUSP14, ARID4B, SPA17, CENPH, MROH9, MARS1, IFI27, PTPRU, DEPDC5, PHYH, LRRC7, CLIC5, UBXN10, MMP3, MEIOB, SLC25A45, OAZ3, PSAT1, HROB, RIMS2,
NAALAD2, TFEB, CLUL1, ZC3H10, TLK1, BUD23, FNDC4, SDF2L1, CR1, SPIN2A, CSPG5, ANKRD26, ATG16L2, PHAF1, ATP6V1E2, ZNF606, MYLIP, MINAR2, MPZL2, RHOT2, PPFIA4, C1orf116, PTPN21, PIGK, SPNS2,
SLAIN1, PLSCR4, LAPTM4B, ERAP1, RYBP
